# Lylamine

Organism: Homo sapiens
Source: Enrichr library LINCS L1000 Chem Pert Consensus Sigs
Set type: genes differentially expressed after treatment with a drug or compound
Resource: https://maayanlab.cloud/sigcom-lincs/#/Download

Up-regulated or higher (245):
MUC5B, HMGCR, IGFBP4, JUND, TTC3, FNDC3B, MAGT1, TVP23B, SLC3A2, TNFRSF10B, GOLGB1, DOCK9, SERINC1, OSBPL10, ATP6V1C1, SECISBP2L, MGLL, ABHD4, RHOB, TLR4, NAMPT, NAV2, ALDOC, SARAF, ATF3,
LTF, SCGB2A1, AHNAK, MAFB, AHNAK2, ZFP36, ACAT2, GUSB, PELI1, KHDRBS3, NEU1, SCD, PANK3, GABRE, DNAJC3, AVL9, ARMCX3, PFKFB3, EMP1, RRAGC, HSD17B7, PDZRN3, SLC7A11, TNIP1, ATP2B1,
MYH11, MORF4L2, ANKRD12, LSS, KRT14, MLPH, P2RX4, MXI1, INSIG1, THBS2, TRIB3, ARHGEF2, RCBTB2, MFAP5, SELENOP, AACS, SCGB2A2, NPC2, KLF6, IER3, DHCR24, LDLR, XBP1, FADS2, CLEC2B,
FDPS, CSTB, EDEM1, RIOK3, SQSTM1, RANBP2, FABP4, NUP58, TXN, ENO2, FTH1, NPC1, GOLGA4, IQGAP1, TMEM41B, FOSL2, UPP1, TPP1, KLHL21, GTPBP2, NSDHL, SLC2A6, MSMO1, HOOK2, EDN3,
GOLT1B, DEPP1, CCDC93, HSPA13, BHLHE40, HTR2B, DDIT4, ZNF395, SGK1, DDIT3, HMOX1, DUSP5, SPINK1, PITX1, TSC22D1, HSPA5, NOTCH2NLA, NFIL3, SEC24A, RND3, NPIPA1, TMF1, SLC7A1, FOXO3, MAN1A1,
ERG28, NDRG1, HERPUD1, STX3, EGR1, CD55, LCN2, PLAT, SRSF11, FDFT1, PLEKHA5, MDM2, DACH1, RRAGD, CGRRF1, PLSCR4, CXCL8, KDM6A, HSPA6, ESR1, NUPR1, AHR, ZMIZ1, BACH1, SQLE,
EIF2AK3, IFRD1, HBP1, STC2, CSGALNACT2, FADS1, TSC22D3, NKTR, FBN2, MAFF, TACSTD2, GOLGA8A, IDI1, DUSP4, MCOLN1, CCNG2, SDCBP, PHLDA1, LAMTOR3, ACVR1, ACSL3, NUSAP1, PLIN2, CHI3L1, DHCR7,
RNMT, BNIP3L, BMP4, RAP2B, CYP51A1, TCEA1, ADM, SLC25A36, DUSP6, HS3ST2, PLPP3, TMEM97, GADD45A, DHRS3, ISG20, ADD3, ZC3H11A, MICB, CDKN1A, SHB, PTX3, MICA, UAP1L1, VEGFA, HK2,
HBEGF, CCNL1, LPIN1, KLHL24, CTSB, CDK5RAP3, CLCN6, NT5E, STMN2, TFF1, PDZK1, ARID5B, ANKRD10, WIPI1, DNAJB9, CD63, AMOTL2, GEM, ADAMTS5, MAP1LC3B, SYNE2, MATN2, HMGCS1, LGALS3, SC5D,
CLK4, SNX7, MANF, SFRP4, SAT1, SERPINA1, IDH1, TFF3, NFKBIA, SEL1L, FOXO4, CDK7, PPP1R15A, BHLHE41, GFPT1, KRT23, POLR1D, GDF15, KDM3A, PGD

Down-regulated or lower (243):
LAMP3, SLC25A4, NME3, ALDH5A1, PCDH9, KMO, PIK3C2B, S100A4, RAD54B, ABHD10, TUBA4A, MXRA7, PRKAR2B, DNAAF5, FEZ2, RRS1, CIB2, DECR1, NETO2, COL3A1, CA2, IL27RA, NUCLEOLIN, APOO, TSPAN13,
ABCC4, RSAD2, TRIP13, FLRT3, TSEN2, RFC5, MPHOSPH6, DDX3Y, LARS2, LAGE3, CADM1, TIMM22, PNMA8A, ERMP1, DNM1L, TMEM14A, MRPL12, PIN1, SECTM1, TAP2, CHMP6, NDUFB3, CSTF3, OAS3, OLFM1,
CXCL13, SLC26A2, HERC5, ADI1, PFN2, CXCL9, USP18, NEO1, MYCBP, ITM2A, RIMS3, CSE1L, LGALS3BP, MYCL, CYP4B1, ADIRF, DPH2, NPM3, AZGP1, C2CD2, IFI6, NDUFA8, KRT19, SUPT16H, SUCLG2,
EPPK1, GNA11, COL1A1, EPCAM, INTS3, SMARCA4, STOM, NF2, PCYOX1L, HACD3, POLR3K, C1QBP, CXCL11, AGT, HSD11B1, LPL, NDRG2, METRN, HNRNPM, ZNF239, GPR18, ALOX5, TMEM106B, SALL2, SPA17,
SPAG16, SORD, PXMP2, IFIT2, TCTN3, CD69, GSTZ1, HLA-DQB1, CPE, HOMER1, TAGLN2, UBTF, HMGN5, CRABP1, P2RY14, PLAC8, SERPINB9, PCSK1N, ERAP2, SP110, MRPS28, SERPING1, HPRT1, CHTOP, IDO1,
CYBA, IKZF1, FKBP5, UROS, RANBP1, TAP1, PRKCB, CYC1, CEACAM6, PPP1R1A, BEX3, CFH, CDKN2A, B4GAT1, PDLIM2, DCXR, CCND3, NIPSNAP1, LBH, PBK, SLC2A4RG, POLE2, UNG, CCNE1, USP13,
TENT5A, HEBP1, EIF5A, CD4, CCNB1, SNRNP25, ADO, MT1M, TMSB15A, G3BP1, SSX2IP, TSPYL5, LANCL1, GPR183, TGFBI, TLE5, PGAP3, RPA3, TRIM14, ST3GAL5, PSMB9, GALC, POSTN, GAMT, PSMB8,
IRX5, AGPAT5, ZSCAN18, PNPO, MYBL1, SNRPD3, SCGB1A1, UBR7, CRIP1, CTPS1, MX1, IGFBP5, ME2, RPS4Y1, GRB7, CXCR4, NLRP2, TMEM177, CDC25A, TBC1D31, NME4, ALG6, SELENOW, CXCL10, ANP32A,
CDC7, COCH, HERC6, GTF2H5, GINS2, UBE2S, ADSL, ISG15, IFI44L, MCM3, UBE2N, ATIC, LMO4, SMARCD2, NUDT1, PENK, RIOX2, HDHD5, SNRPF, SKP2, GPM6A, BCHE, PRPS1, RBKS, ABCB6,
EIF1AY, MALL, IFIT1, CKB, ODC1, ZNF32, CCNA2, ELAVL1, RBP1, MCCC2, ID3, ID1, CAV2, TIAM1, SLC4A4, IFI35, QDPR, SUV39H1
